Organism: Homo sapiens
Source: Enrichr library LINCS L1000 Chem Pert
Set type: genes differentially expressed after treatment with a drug or compound
Resource: https://clue.io/

Up-regulated or higher (148):
ST8SIA3, ADCY9, IQCH, CLOCK, TG, HES1, IQCC, CEND1, IGSF3, ITGA2B, ANXA2P2, IL12A, KAT8, CCND2, PPIB, KRT5, ARHGAP19, ZNF783, ACAA2, PLXNB2, PRAMEF12, ZBTB24, MAP4K1, INF2, CLEC1B,
KCNK15, NOTCH2, NOX1, NSUN5, MAPRE3, FEN1, TGM3, CYP1A2, RETSAT, KAZN, NR0B1, ZNF862, ANAPC5, LIMCH1, AAK1, HTR3A, KAZALD1, ATXN2L, PTMA, LOC145678, HTR2C, TCP10L, ZNHIT6, COPZ1, HNRNPA3,
KCNJ16, AFF1, DTX2, ITGA8, ZNF79, SGF29, PSG3, KCNQ2, IQGAP1, YRDC, PPP1R13L, ATP6V0A1, OPRPN, IPO7, RFC5, PRAMEF11, OPRM1, ZNHIT2, ALDH9A1, NPHS1, HSPA1L, PPP1R7, KNL1, ADSL, RGS9,
HUS1, CAPN9, LIMK2, CHRNA2, YWHAH-AS1, APOA1, C2CD2L, TFDP2, KBTBD11, MPP3, NPAS1, NEUROD6, CBLL1, DOCK6, TMEM62, TBC1D1, LILRB3, GJB3, DTL, OGT, IRF5, WWC2, ZFAND5, PRPF18, PPFIBP2,
KRT4, RFPL3, PTPN13, IDS, KDM4A, NOS2, BCKDHB, NR0B2, GFI1, KIF22, NPHS2, ANK2, INPP5B, KCTD7, DTNA, KCNA3, ATXN1, IL15, IER3IP1, TSSK2, KNG1, CROCCP3, PPID, LDB3, ALMS1,
WFDC8, KDM4B, PSMB4, IFNGR1, FAM50B, HAVCR1, FAM86B1, IL13RA1, ALDOA, LGALS14, JAK1, DNASE2, ZNF83, IFNW1, UCP3, ADAM17, OR10J1, TLR5, HNF4A, MARF1, CASP1, ZNF821, NSUN6

Down-regulated or lower (159):
IGFBP1, BAG4, ANGPTL2, CDHR1, ARHGAP35, ESPL1, APEH, CREBBP, IFNA2, CPSF1, HDGFL3, FAM149B1, COQ8A, SQOR, DNM1, VPS28, KAT6A, COL10A1, ELAC1, LIPA, EGFR, AOC4P, FBXL12, CTDSPL, MNAT1,
GYS1, GK, CYP27B1, C1orf50, ASPN, VAPB, DBH, CTTN, CRB1, CYRIA, ATP5MJ, ARL4D, NCK2, CARMIL1, FUT3, ACAA1, HTATSF1, ICAM3, JADE2, NNT, AQP4, CEP85, C5, FDFT1, PIGF,
CIAO3, COL9A2, IGHM, CENPC, AP3S2, ASB1, ATXN7L1, SMNDC1, CHI3L1, CASP3, PLK1, LSR, MAP2K5, DNAJA3, ATP8A1, CDK1, HAND2, DYNLT1, ADD3, ARID1A, FKBP4, JMJD6, ARID5B, GTF2E2, RHOV,
SPAG7, EML3, ESR1, ARHGAP25, CLDN11, PPP1R17, COL6A1, HCG4B, CTF1, DUS1L, CHRNA5, ATP2B3, SOX11, DHRS2, DAG1, FPR3, RPN1, SORBS3, OXA1L, GABRA4, HSPH1, HIKESHI, ACTG1, CUL4B, ATG9A,
FFAR3, KIF14, CEP83, ADH7, ACVR2B, GNAS, EGR4, CCN2, BRD4, CCDC93, DR1, URI1, ZBTB3, KHDC4, LOC644450, DNAL4, MELK, APOE, CTRL, ATG3, USP14, HDAC6, ACVRL1, CD7, CACNB1,
FBXO9, BABAM2, DTYMK, CACNB3, GPX7, PSMA7, STAT5B, SLC25A14, CA4, KLHL21, CD6, HROB, BMP15, CLPTM1, CSTF2T, CREB3L1, A1CF, IPO13, SH3BP5, GOSR1, LYRM9, CCND3, DEPDC5, DNAAF2, CA12,
EED, ZNF586, ARID3B, LPGAT1, TMCO1, BSPRY, ASMT, ADH5, CYP4A11

Set: CPC010 HEPG2 6H-BRD-K85853281-10.0
